Gene set: CRCGN013_HEPG2_24H:D18
Species: Homo sapiens
Database: Harmonizome dataset Carcinogenome Chemical Perturbation Carcinogenicity Signatures
Description: dimethyl terephthalate 1.26 um perturbation at 24 h in HEPG2 (Carcinogenome)
Set type: small molecule perturbation
Association: gene-small molecule perturbation associations by differential expression of gene following small molecule perturbation
Measurement: gene expression by L1000 assay

Increased expression (21):
- LCN2 (lipocalin 2)
- GPER1 (G protein-coupled estrogen receptor 1)
- CHMP6 (charged multivesicular body protein 6)
- GRWD1 (glutamate rich WD repeat containing 1)
- SNAP25 (synaptosome associated protein 25)
- CLPX (caseinolytic mitochondrial matrix peptidase chaperone subunit X)
- SSBP2 (single stranded DNA binding protein 2)
- NOSIP (nitric oxide synthase interacting protein)
- MAP7 (microtubule associated protein 7)
- STXBP2 (syntaxin binding protein 2)
- PRKCH (protein kinase C eta)
- MMP1 (matrix metallopeptidase 1)
- DIPK1A (divergent protein kinase domain 1A)
- INPP4B (inositol polyphosphate-4-phosphatase type II B)
- CBR3 (carbonyl reductase 3)
- IKZF1 (IKAROS family zinc finger 1)
- RAB31 (RAB31, member RAS oncogene family)
- GNAI1 (G protein subunit alpha i1)
- LOC122526780 (uncharacterized LOC122526780)
- SNUPN (snurportin 1)
- HSPA1A (heat shock protein family A (Hsp70) member 1A)

Decreased expression (20):
UGDH CCDC86 HSD17B11 LDHD MRPS2 CNDP2 MRPS16 PPP2R5E EGF SLC25A13 FGFR4 UBE3C MAPK13 TM9SF3 PPP1R26 PCK2 HLA-DMA ST6GALNAC2 WDR13 NVL
